Organism: Homo sapiens
Source: Enrichr library LINCS L1000 Chem Pert Consensus Sigs
Set type: genes differentially expressed after treatment with a drug or compound
Resource: https://maayanlab.cloud/sigcom-lincs/#/Download

Up-regulated or higher (247):
NUMB, IFRD1, CHL1, MSMO1, CHST15, CYP4B1, WEE1, BPHL, CRIP1, NPY1R, GATM, ZIC1, PLBD1, TATDN2, NDN, IL7R, PBX1, DPYSL3, DCT, UTP14A, PRKCH, IFIT3, TNFAIP2, KLF10, KDM3A,
S100P, STAT5A, FGB, GPRC5A, MRPS30, FCGBP, CCNB2, SIK1, SPINK1, SRC, GRB7, NFIB, WASF2, ZNF134, IGF2BP3, PSCA, BCL2A1, CA2, TSPYL5, ATF3, COL1A2, LTBP1, SPP1, AK4, GREM1,
CYFIP1, LTF, TFCP2L1, NEBL, DAXX, PDK3, RARRES1, CD93, STOM, FXYD3, PER2, PMEL, HMGA1, FGG, CHI3L2, MMP12, EAPP, GATA2, FAM8A1, OAS3, IFI44L, NRN1, IFIT1, HSD11B1, SLC2A10,
CD300A, GPHN, SYNM, EEF1A2, GJA1, DHRS9, PDE4B, FABP7, TSPAN8, SORD, NTRK2, CEACAM6, MAL, CAPN3, ZFP36L2, FCMR, RANBP9, IDO1, TUBB2A, GBP2, CCNF, GDF15, HNRNPA3, NR3C1, MREG,
ALOX5, GNAI1, RGS1, SATB1, SAT1, HMGB2, NT5E, ADA2, TRIB2, AQP1, TMEM158, MET, SERTAD2, SLC39A4, BEX4, DHRS3, AKR7A2, NR1D2, KIF14, GABRP, SATB2, HEY1, GPM6B, TRIP6, GLUL,
CYP51A1, SOX9, MALL, PRKD3, THEMIS2, SMAGP, CYB561, CHP1, GSDME, CD40, CXADR, S100A7, FSCN1, CRIP2, PTX3, ADH1C, MXRA7, NHERF1, CLDN8, PLK1, HSD17B8, RNF11, MEIS2, UBE2C, PDK1,
GPC3, OXA1L, IDI1, SGCB, UMOD, ARNT2, TYRP1, LYST, PEX11A, CRELD2, EGR2, RAB25, IRS2, COLEC12, WWTR1, RELN, TREM1, PALMD, CHPT1, PEG3, MAFB, GPI, FAM171A1, ARID5B, ADO,
MAGEA3, ARMCX6, HMGCS1, IDH2, MKNK2, PAN2, IFITM1, PDZK1IP1, ALDH1A2, PER3, ITM2A, PODXL, GBP1, MLF1, CLC, DUSP2, OLFM1, RPS4Y1, GNAS, FGFR3, TYR, CRABP2, ITPRID2, ELF1, RCOR1,
VAV3, PPP1CB, CPS1, ASAP1, CD52, SHOC2, GPD1L, GPRC5B, KDM5D, LY86, TF, DDAH2, ZFP36L1, IL1RN, PUF60, MX1, BMP4, ESD, ZNF185, TUBA1A, GRAMD1C, ASAP2, ESRP1, DLK1, ZDHHC6,
RGCC, FEZ2, ZNF423, EGR3, LMO2, PROM1, MAB21L2, CHEK2, SET, AGR2, GAL, ID4, SERPINE2, NPY, NGRN, CSRP2, ZNF586, TBXA2R, XRCC5, LRP4, OLFM4, CDC42

Down-regulated or lower (245):
NDFIP1 MGAT2 ATP8B4 LEPROTL1 PROCR SLC46A3 ADGRF5 SESN1 ADGRE1 RRS1 NOTCH2NLA RRBP1 ADAMTS5 ADAM19 AP1G2 PKD2 TIMM22 NIT1 SPOCK1 CYBC1 S100A11 TCAF1 SNTB1 SELENOP C2CD5
LYZ NUDT11 RABEP2 TSPOAP1 PRPF4 CCL20 NPTX2 DIRAS2 CCNE1 STAT3 NETO2 CLPTM1 TSPAN13 MAP3K6 SEL1L3 EREG IGF2R CD36 BCL2L1 ACADVL TUBGCP3 IL27RA VASP SNAI2 MTRR
HOXB5 COMP JAG1 DCLK1 CEBPA HLA-DRA VNN1 MSLN MAP3K7CL NUP85 ASNS TRIM22 BCL3 CXCL5 AMIGO2 ADA ACKR1 ARID4B HOXB6 FSTL3 NVL THBS2 HMG20B KRT14 GSPT2
TNFRSF10B IL11 NXN GNLY MAGEA4 IFNGR1 AP5M1 STIMATE OSBPL10 PLXNA1 DSE LSR CCDC88A MAMLD1 CD9 GOLT1B DMTF1 TUBG1 FABP6 HAMP ERCC1 CNPY3 SNX10 HSD17B11 SCARB2
RECQL SERINC5 MGST3 SFN TXNIP HSPA8 HOMER3 SGPL1 GATA6 ME3 BCAM MINK1 CXCL2 RALA GTPBP8 TCF4 TMEM100 TPST1 IL32 LACTB2 ASPN TMEM165 MINPP1 TRPM4 NAA40
MFAP5 EXT1 DNM1L COL4A2 SLC25A14 CASP3 AGRN CRISPLD2 FBN2 AKR1C3 CHPF2 CASD1 PAFAH1B1 FADS3 SPG7 RGS3 PON2 RIPOR2 MAPK8IP3 FBXO2 ANGPTL4 NNMT ALOX15B SLC35D1 DIPK1A
PMEPA1 POLG2 MT1X LIMS1 ANKRD36 DCK DSG3 SCGB1D2 COL2A1 MTCL1 MMP2 FEZ1 FKBP14 IL1R1 SHMT2 INTS13 COL5A2 ELANE ATP10D AKR1C1 ITGAV POSTN TMEM14A KRT16 PERP
AMDHD2 RELB EXOSC4 CIAO3 MIS18BP1 KRT6A HOXA5 GLS RGS13 SMURF2 PAM NAT1 PTPRG NTS ASL CDH11 ANKRD10 AZGP1 REXO2 MCCC2 P3H2 SOCS1 SPON1 TGFBI IDH3A
DSP MAOA ASS1 RBCK1 MAP7 NOTCH2 MAP9 DEGS1 LBP INHBA TLR4 FUT1 BMP7 OPN3 CST3 NUDT9 SELPLG PXDN VAMP1 TGFBR2 ZNF107 ABCG1 SOX17 TFEC PON3
CANT1 SLC26A2 CEMIP G3BP1 XYLT1 SLC3A1 CDKN2A TAGLN UCP2 GOLGA8A CSTA SNX7 KIF20A EMX2 TIMP1 SLC20A1 GDPD5 ETNK1 SPON2 AIM2

Gene set: Talinolol
